ATF5
Homo sapiens, CM4AI KOLF21J CRISPRi Gene Perturbation Atlas, Harmonizome

Up-regulated genes (384):
A2M, AANAT, ABCD1, ABCG1, ABHD14B, ABLIM2, ACHE, ACKR3, ACTA2, ACTN4, ADAM11, ADAMTS18, ADCK5, ADGRL4, AFG1L, AKAP19, AKR1C1, ALAD, ALDOA, ALPK1, AMH, AMIGO2, ANKRD31, ANO1, ANPEP,
ANXA13, ANXA2, ARHGAP33, ARHGEF33, ARL9, ARMH1, ASAH2, ASB16, ASB2, ASPN, ASTE1, ATF3, ATP8B4, B3GALT2, B3GAT2, BAIAP2L2, BBS12, BGN, BMPER, BOLA2B, BRICD5, BTBD17, BTBD18, C11orf52, C18orf54,
C1orf115, C1orf167, C1orf216, C22orf15, C2orf42, C3orf18, C3orf80, C5orf63, CA2, CA3, CACNA1I, CACNG4, CADM3, CAMK2B, CARMIL1, CARMIL3, CASR, CATSPER4, CCDC126, CCDC144A, CCDC160, CCDC170, CCDC88B, CCDC97, CCL27,
CCR3, CDC42EP5, CDH12, CEACAM1, CEACAM19, CELA2B, CFAP53, CFAP61, CHD9NB, CHGB, CHST4, CHSY3, CLEC4C, CLEC4D, CLIC6, CLNS1A, CMKLR2, CORIN, COX6B2, CR1, CREB5, CRYBB1, CRYGS, CSRP1, CSTL1,
CTDSP1, CXCR6, CYC1, DCHS2, DDR2, DECR2, DERL3, DGKQ, DNAH17, DPY19L2, EFEMP1, EMCN, ERVK3-1, EXOC8, FAAH2, FAM107A, FAM186A, FAM217A, FAM53B, FAM86B1, FASTKD5, FBXO15, FBXO6, FCGBP, FKBP5,
FKBPL, FNDC5, FNDC8, FUZ, GABRB2, GABRG3, GABRQ, GAGE10, GAREM2, GATA5, GDPD5, GFRA1, GFY, GNAT2, GOLGA1, GOLGA8K, GOT2, GP6, GPSM3, GPX2, GRIN2C, GSTM4, GTF2F2, GYPC, H2AC21,
H2AC25, H2AZ2, H3C1, H3C10, H4C16, HDAC10, HEY2, HGH1, HSD17B3, IBA57, IFI30, IRF2BP1, IRX1, IST1, IZUMO2, KCNH4, KCNMB1, KCP, KCTD18, KHNYN, KIRREL2, KLF11, KLHL14, KRT7, KRTCAP3,
LAG3, LAMB2, LEMD1, LIMS2, LIN7B, LMTK1, LOC114841035, LONRF3, LPAR6, LRFN1, LRMDA, LY6G6D, MANSC1, MAPT, MASP1, MBLAC1, MED16, MGARP, MICALL2, MISP, MOB3A, MRRF, MYCT1, MYH11, MYL7,
MYO3B, MYOCOS, N4BP2L1, NAB2, NACA2, NCAPH2, NDUFA2, NFE2L3, NGEF, NICN1, NINJ2, NLRP1, NLRP7, NMI, NPM2, NR2C1, NRIP2, NUTM1, NYAP1, OXA1L, PAMR1, PANK4, PCDH17, PCDHGB1, PCGF5,
PCSK1N, PDCD2L, PECAM1, PGBD2, PGGHG, PHRF1, PIGB, PKD2L2, PLAT, PLCXD2, PLEKHF1, PLIN4, PLOD2, PLOD3, PLPP6, PLPPR4, PLSCR2, PNPLA1, PNPLA5, PODNL1, POLR3GL, PPIP5K1, PPTC7, PRADC1, PRB3,
PRCD, PRODH, PRUNE1, PTPN5, PTPRB, RAB11FIP5, RAB1A, RAB26, RAB33A, RAP1B, RASGRP4, REEP6, RELA, RGL4, RGPD6, RHOBTB2, RPGR, RPL7, RUSF1, SCART1, SCTR, SDCBP2, SEC14L6, SEC23IP, SERINC2,
SERPINE1, SERTM1, SH2D5, SLC15A3, SLC25A14, SLC34A2, SLC35F6, SLC47A2, SLC5A5, SLC6A11, SLC9A9, SMAP2, SMARCD3, SMIM10, SMIM10L2A, SNX21, SNX6, SOD3, SOWAHD, SOX10, SP8, SPATA1, SPATA12, SPDYE12, SPDYE2,
SPDYE21, SPDYE5, SPNS2, ST8SIA5, STARD5, STKLD1, SULT1A1, SULT1C4, SYNPO2, TACR1, TAF1C, TAFA2, TAPBP, TBKBP1, TCP11L2, TCTN2, TFPT, TGM6, THEM6, THNSL2, THSD8, TIE1, TIMM10, TINCR, TLNRD1,
TMCC1, TMEM11, TMEM200B, TMEM272, TMEM61, TMEM9, TNFRSF10C, TOM1, TOMM20, TOR4A, TPPP, TRAM1, TRHR, TRIL, TRIM58, TRIM68, TRPC5, TSNAXIP1, TSPEAR, TSTD2, TTC38, TTC6, TTLL10, UBE2H, ULK3,
UMPS, UNC5CL, UNC80, UPK2, USH1C, USP18, VPS16, VPS18, VSTM2A, WDR81, XKRX, YIPF6, YJEFN3, ZAR1, ZCCHC18, ZEB1, ZFAND2B, ZNF205, ZNF214, ZNF221, ZNF263, ZNF324, ZNF329, ZNF341, ZNF354B,
ZNF415, ZNF501, ZNF599, ZNF630, ZNF641, ZNF667, ZNF75D, ZNF763, ZSWIM3
